Organism: Homo sapiens
Source: Enrichr library LINCS L1000 Chem Pert
Set type: genes differentially expressed after treatment with a drug or compound
Resource: https://clue.io/

Up-regulated or higher (88):
- GRID2 (glutamate ionotropic receptor delta type subunit 2)
- C2orf72 (chromosome 2 open reading frame 72)
- CLN3 (CLN3 lysosomal/endosomal transmembrane protein, battenin)
- DDX19A (DEAD-box helicase 19A)
- MIF (macrophage migration inhibitory factor)
- SBSPON (somatomedin B and thrombospondin type 1 domain containing)
- DIAPH2-AS1 (DIAPH2 antisense RNA 1)
- AMZ2 (archaelysin family metallopeptidase 2)
- ADAM3A (ADAM metallopeptidase domain 3A (pseudogene))
- CASP6 (caspase 6)
- GTF2E2 (general transcription factor IIE subunit 2)
- RNPS1 (RNA binding protein with serine rich domain 1)
- MTHFD2 (methylenetetrahydrofolate dehydrogenase (NADP+ dependent) 2, methenyltetrahydrofolate cyclohydrolase)
- MRPS2 (mitochondrial ribosomal protein S2)
- H4C4 (H4 clustered histone 4)
- ANKRD12 (ankyrin repeat domain 12)
- GABRP (gamma-aminobutyric acid type A receptor subunit pi)
- PAX8 (paired box 8)
- BLNK (B cell linker)
- BMP8B (bone morphogenetic protein 8b)
- ARL3 (ARF like GTPase 3)
- ERAP1 (endoplasmic reticulum aminopeptidase 1)
- EPHB1 (EPH receptor B1)
- AOAH (acyloxyacyl hydrolase)
- CRYGA (crystallin gamma A)
- ASMT (acetylserotonin O-methyltransferase)
- PLSCR1 (phospholipid scramblase 1)
- BIN1 (bridging integrator 1)
- EIF4E2 (eukaryotic translation initiation factor 4E family member 2)
- BAHD1 (bromo adjacent homology domain containing 1)
- ANKRD36BP2 (ankyrin repeat domain 36B pseudogene 2)
- ATF4 (activating transcription factor 4)
- APBB2 (amyloid beta precursor protein binding family B member 2)
- CD81 (CD81 molecule)
- FMO2 (flavin containing dimethylaniline monoxygenase 2)
- HESX1 (HESX homeobox 1)
- CCR3 (C-C motif chemokine receptor 3)
- ANGPT2 (angiopoietin 2)
- HNRNPH2 (heterogeneous nuclear ribonucleoprotein H2)
- AKR1C1 (aldo-keto reductase family 1 member C1)
- KDELR2 (KDEL endoplasmic reticulum protein retention receptor 2)
- BLOC1S1 (biogenesis of lysosomal organelles complex 1 subunit 1)
- CRYGC (crystallin gamma C)
- AKT3 (AKT serine/threonine kinase 3)
- GYS1 (glycogen synthase 1)
- ASS1 (argininosuccinate synthase 1)
- TM9SF3 (transmembrane 9 superfamily member 3)
- BABAM2 (BRISC and BRCA1 A complex member 2)
- ATP9B (ATPase phospholipid transporting 9B)
- IPO13 (importin 13)
- CALM1 (calmodulin 1)
- ACTC1 (actin alpha cardiac muscle 1)
- PPP2R5D (protein phosphatase 2 regulatory subunit B'delta)
- ECEL1 (endothelin converting enzyme like 1)
- HEMK1 (HemK methyltransferase 1, mitochondrial release factors N(5)-glutamine)
- CLDN18 (claudin 18)
- EVA1B (eva-1 homolog B)
- BEND5 (BEN domain containing 5)
- AP3S2 (adaptor related protein complex 3 subunit sigma 2)
- CDK10 (cyclin dependent kinase 10)
- GHRHR (growth hormone releasing hormone receptor)
- CRNN (cornulin)
- BTBD7 (BTB domain containing 7)
- DNAAF2 (dynein axonemal assembly factor 2)
- EP300 (EP300 lysine acetyltransferase)
- DNAH3 (dynein axonemal heavy chain 3)
- EHD1 (EH domain containing 1)
- CHI3L1 (chitinase 3 like 1)
- CTNNA1 (catenin alpha 1)
- DOK4 (docking protein 4)
- ARHGAP25 (Rho GTPase activating protein 25)
- RC3H2 (ring finger and CCCH-type domains 2)
- PGRMC1 (progesterone receptor membrane component 1)
- ARTN (artemin)
- ADM (adrenomedullin)
- DHRS12 (dehydrogenase/reductase 12)
- ATP6V0C (ATPase H+ transporting V0 subunit c)
- EIF1AX (eukaryotic translation initiation factor 1A X-linked)
- CASKIN2 (CASK interacting protein 2)
- ALDH6A1 (aldehyde dehydrogenase 6 family member A1)
- DRAM1 (DNA damage regulated autophagy modulator 1)
- GCNT3 (glucosaminyl (N-acetyl) transferase 3, mucin type)
- ASIC2 (acid sensing ion channel subunit 2)
- ERG (ETS transcription factor ERG)
- AQP1 (aquaporin 1 (Colton blood group))
- ADAMTS2 (ADAM metallopeptidase with thrombospondin type 1 motif 2)
- C2orf68 (chromosome 2 open reading frame 68)
- DTNB (dystrobrevin beta)

Down-regulated or lower (117):
- FAH (fumarylacetoacetate hydrolase)
- RRAGA (Ras related GTP binding A)
- ITSN1 (intersectin 1)
- PLSCR2 (phospholipid scramblase 2)
- LILRB3 (leukocyte immunoglobulin like receptor B3)
- HUNK (hormonally up-regulated Neu-associated kinase)
- RGS5 (regulator of G protein signaling 5)
- CRTAP (cartilage associated protein)
- NR3C1 (nuclear receptor subfamily 3 group C member 1)
- NPAS1 (neuronal PAS domain protein 1)
- DLEC1 (DLEC1 cilia and flagella associated protein)
- PLP2 (proteolipid protein 2)
- DTNA (dystrobrevin alpha)
- BMAL1 (basic helix-loop-helix ARNT like 1)
- LPCAT4 (lysophosphatidylcholine acyltransferase 4)
- SLC29A1 (solute carrier family 29 member 1 (Augustine blood group))
- LOX (lysyl oxidase)
- KLK13 (kallikrein related peptidase 13)
- RFPL2 (ret finger protein like 2)
- EDA2R (ectodysplasin A2 receptor)
- NALF1 (NALCN channel auxiliary factor 1)
- KLHL26 (kelch like family member 26)
- YIPF1 (Yip1 domain family member 1)
- IBTK (inhibitor of Bruton tyrosine kinase)
- USP7 (ubiquitin specific peptidase 7)
- PRDM5 (PR/SET domain 5)
- OPRM1 (opioid receptor mu 1)
- L1CAM (L1 cell adhesion molecule)
- CDC42 (cell division cycle 42)
- CALU (calumenin)
- ID4 (inhibitor of DNA binding 4)
- SLC38A7 (solute carrier family 38 member 7)
- CYP2A7P1 (cytochrome P450 family 2 subfamily A member 7 pseudogene 1)
- NPEPL1 (aminopeptidase like 1)
- APC2 (APC regulator of Wnt signaling pathway 2)
- BNIP3 (BCL2 interacting protein 3)
- BPHL (biphenyl hydrolase like)
- HTR5A (5-hydroxytryptamine receptor 5A)
- NEMP1 (nuclear envelope integral membrane protein 1)
- IGF1R (insulin like growth factor 1 receptor)
- CMAS (cytidine monophosphate N-acetylneuraminic acid synthetase)
- TJAP1 (tight junction associated protein 1)
- NOX4 (NADPH oxidase 4)
- NR4A3 (nuclear receptor subfamily 4 group A member 3)
- NQO2 (N-ribosyldihydronicotinamide:quinone dehydrogenase 2)
- BIRC5 (baculoviral IAP repeat containing 5)
- COL4A3 (collagen type IV alpha 3 chain)
- SPPL2B (signal peptide peptidase like 2B)
- ALOX5AP (arachidonate 5-lipoxygenase activating protein)
- CDKN1B (cyclin dependent kinase inhibitor 1B)
- DNAH9 (dynein axonemal heavy chain 9)
- WFDC8 (WAP four-disulfide core domain 8)
- SMC3 (structural maintenance of chromosomes 3)
- CRK (CRK proto-oncogene, adaptor protein)
- PTPN22 (protein tyrosine phosphatase non-receptor type 22)
- SLC26A1 (solute carrier family 26 member 1)
- LAG3 (lymphocyte activating 3)
- WNT7A (Wnt family member 7A)
- CXXC1 (CXXC finger protein 1)
- IDS (iduronate 2-sulfatase)
- ADARB1 (adenosine deaminase RNA specific B1)
- HAVCR1 (hepatitis A virus cellular receptor 1)
- CXCR5 (C-X-C motif chemokine receptor 5)
- MFNG (MFNG O-fucosylpeptide 3-beta-N-acetylglucosaminyltransferase)
- DDX27 (DEAD-box helicase 27)
- AQP1 (aquaporin 1 (Colton blood group))
- NR0B2 (nuclear receptor subfamily 0 group B member 2)
- ITGB5 (integrin subunit beta 5)
- WSB2 (WD repeat and SOCS box containing 2)
- GAPDH (glyceraldehyde-3-phosphate dehydrogenase)
- CASP1 (caspase 1)
- PKLR (pyruvate kinase L/R)
- NR2E3 (nuclear receptor subfamily 2 group E member 3)
- DTNB (dystrobrevin beta)
- NPAS2 (neuronal PAS domain protein 2)
- ITGB8 (integrin subunit beta 8)
- GOLT1B (golgi transport 1B)
- IFT122 (intraflagellar transport 122)
- PPIA (peptidylprolyl isomerase A)
- ZSCAN18 (zinc finger and SCAN domain containing 18)
- CTDP1 (CTD phosphatase 1)
- AVEN (apoptosis and caspase activation inhibitor)
- FAM149B1 (family with sequence similarity 149 member B1)
- IMPDH1 (inosine monophosphate dehydrogenase 1)
- TCFL5 (transcription factor like 5)
- PTPRB (protein tyrosine phosphatase receptor type B)
- RREB1 (ras responsive element binding protein 1)
- LMX1B (LIM homeobox transcription factor 1 beta)
- NRP1 (neuropilin 1)
- ADK (adenosine kinase)
- CTSE (cathepsin E)
- PCNA (proliferating cell nuclear antigen)
- B9D2 (B9 domain containing 2)
- RIMS2 (regulating synaptic membrane exocytosis 2)
- TMT1A (thiol methyltransferase 1A)
- ID3 (inhibitor of DNA binding 3)
- ARL2BP (ARF like GTPase 2 binding protein)
- IGHM (immunoglobulin heavy constant mu)
- RPA1 (replication protein A1)
- CUL9 (cullin 9)
- PTPRC (protein tyrosine phosphatase receptor type C)
- CTTN (cortactin)
- PPFIBP2 (PPFIB scaffold protein 2)
- RPL18 (ribosomal protein L18)
- IGHMBP2 (immunoglobulin mu DNA binding protein 2)
- TCF12 (transcription factor 12)
- PRR14 (proline rich 14)
- IER3IP1 (immediate early response 3 interacting protein 1)
- TM4SF1 (transmembrane 4 L six family member 1)
- SYNRG (synergin gamma)
- ERBIN (erbb2 interacting protein)
- PPWD1 (peptidylprolyl isomerase domain and WD repeat containing 1)
- LAMB4 (laminin subunit beta 4)
- RPA2 (replication protein A2)
- FAM153A (family with sequence similarity 153 member A)
- NR0B1 (nuclear receptor subfamily 0 group B member 1)
- NFATC4 (nuclear factor of activated T cells 4)

Set: CPC013 A549 6H-BRD-A96272097-10.0
